Organism: Mus musculus
Source: Enrichr library Drug Perturbations from GEO
Set type: genes differentially expressed after treatment with a drug or compound
Resource: http://www.ncbi.nlm.nih.gov/geo/

Up-regulated or higher (164):
A4galt, Acaa2, Aco2, Ahnak, Aldoa, Ap2a2, Arglu1, Arl6ip5, Atp1a1, Atp5f1a, Atp5f1e, Atp5po, B4galt1, BC094435, Bsg, Cavin1, Chd4, Cidea, Cltc, Clu, Cog6, Comt, Cox6a2, Cox7c, Creb3l1,
Ctsd, Cyc1, Dhrs3, Dmpk, Dnaaf10, Dync1h1, Dynll2, Ech1, Eci1, Eef1a1, Eef2, Emd, Ephx2, Erdr1x, Fbxo6, Fkbp8, Gaa, Gabarap, Gapdh, Gm10221, Gm10845, Gm11353, Gm9222, Gnai2, Got2,
Gstm1, Gstp1, H3c14, Hadhb, Hba-a1, Hbb-b1, Hcfc1r1, Hgs, Hint2, Hsp90aa1, Hsp90ab1, Hsp90b1, Hspa5, Hspa8, Idh2, Igf2r, Igkv6-23, Immt, Inpp4a, Jund, Kdg4, Kmt5a, Krt36, Lgals4, Loxl1,
Lpl, Lrrc8a, Ly6c1, Manf, Map1lc3a, Mb, Med27, Mrpl23, Msrb1, Psap, Myh14, Myh7, Myl12a, Myl2, Myl3, Myom1, Myom2, Naxe, Ndufa7, Ndufb7, Ndufb8, Ndufc1, Ndufv1, Nipsnap2, Nnt,
Nomo1, Nop10, Nppb, Nr1d1, Nrap, Ogdh, Pcp4l1, Pde4dip, Pdia3, Pdk4, Pip4k2c, Pla2g12a, Pla2g1b, Plk3, Pnpla2, Psd, Psmb2, Psmd1, Psmd4, Pspn, Ptgds, Ptms, Ptp4a1, Ptp4a3, Pygm,
Rab11b, Retreg1, Rnasek, Rpl19, Rpl28, Rpl37a, Rpl41, Rps18-ps6, Rps23, Rps27rt, Rps28, S100a1, S100a14, Saraf, Scd1, Sct, Sdc4, Slc23a3, Slc25a4, Snrpb, Sod1, Sqstm1, Ss18l2, Stk40, Surf4,
Tango2, Tmem205, Tmem234, Tmem250, Tnnc1, Tnni3, Tnnt2, Tradd, Tuba1c, Uhmk1, Uqcrb, Uqcrc2, Xirp1, Zfp94

Down-regulated or lower (436):
2310061I04Rik, Abcc9, Abracl, Acadl, Acss1, Acta1, Acta2, Actc1, Actg1, Actr3, Acyp2, Adk, Adprh, Adss1, Aifm1, Aimp1, Akr1a1, Alas1, Alb, Anapc11, Angptl2, Anxa11, Anxa5, Aplp2, Apoe,
App, Arf1, Arfgap2, Arhgdia, Arl1, Arl2bp, Art1, Atp1b3, Atp2a2, Atp5f1c, Atp5mj, Atp5mk, Atp6v0b, Atp6v1d, Atp6v1g1, B2m, BC004004, Bckdhb, Brk1, Bzw2, C1qa, Calm1, Calm2, Cav1, Cavin2,
Ccn2, Ccng1, Ccnl2, Cd164, Cd63, Cd74, Cd99, Cdh2, Cdk16, Cdk2ap1, Chchd7, Chpt1, Ckmt2, Clic4, Clip4, Clptm1, Coa3, Col15a1, Col4a1, Col4a2, Copb2, Coq10a, Coq7, Coq9, Cox17,
Cox5b, Cox7a1, Cox7a2l, Cox7b, Cpe, Cpne3, Cpxm2, Crip1, Crip2, Crtap, Cs, Csnk1a1, Csnk1g2, Csrp3, Cst3, Cstb, Ctbp1, Scp2, Ctla2a, Ctnnb1, Dbi, Dcn, Ddx39b, Dkk3, Dlst,
Dnaja3, Dscaml1, Dstn, Dusp1, Dynll1, Eef1a2, Egln1, Ei24, Eid1, Eif1b, Eif3m, Elob, Eno3, Entpd4, Erh, Etfa, Etfdh, Fabp3, Fahd1, Fbln2, Fdx1, Fermt2, Fh1, Fhl2, Fkbp1a,
Fkbp4, Fnta, Frmd5, Fth1, Fxyd1, Gas6, Gatd3a, Gdi1, Ghitm, Gja1, Cycs, Gm11847, Gm15772, GM19491, Gnas, Gng5, Gpi1, Gpx3, Gsk3a, Gsn, Gsto1, H2-D1, H2-Q2, H2-Q7, H2af-ps2,
H2bc4, H3f3a, H3f3b, Hadh, Hba-a2, Hbb-b2, Hibadh, Hif1a, Hint1, Hmgb3, Hmgn1, Hnrnpa2b1, Hnrnpdl, Hnrnph1, Hnrnpm, Hopx, Hrc, Hspa9, Hspd1, Hspe1, Htra1, Dap, Ifitm3, Imp3, Inpp5a,
Isca1, Itgb1, Itm2b, Bri3, Jtb, Klc1, Lamp1, Laptm4a, Laptm4b, Lats2, Lclat1, Ldha, Ldhb, Dld, Lgals1, Limch1, Lmo7, Lrpprc, Lsm4, Ltbp4, Lum, Ly6e, Lyz2, Macf1, Marchf5,
Mdh2, Mef2d, Mettl9, Mff, Mfn1, Mgp, Mia2, Mir686, Mlf1, Morf4l1, Mpc2, Mrfap1, Mrpl12, Mrpl18, Mrpl27, Mrpl28, Mrpl34, Mrpl39, Mrpl4, Mrpl51, Mrpl52, Mrps34, Mtch2, Mtx2, Mybpc3,
Myh6, Myl12b, Myl4, Myl7, Mypop, Ncbp2as2, Ndfip1, Ndrg4, Ndufa11, Ndufa13, Ndufa5, Ndufa8, Ndufa9, Ndufab1, Ndufb10, Ndufb2, Ndufb3, Ndufb5, Ndufb9, Ndufs3, Ndufs5, Ndufs6, Ndufv2, Nkx2-5, Nppa,
Nucleolin, Nudt3, Nudt4, Nutf2, Oaz1-ps, Oaz2, Oxct1, Paip2, Park7, Pcbp1, Pcna, Pcyox1, Pdcd5, Pdha1, Pdhb, Perp, Pfkl, Pfkm, Pgam2, Pgk1, Pgm2, Phyh, Pisd, Plpp1, Pmpcb,
Polr2f, Polr2m, Postn, Ppa1, Ppa2, Ppia, Ppif, Ppp2r5a, Prdx1, Prdx3, Prdx5, Prdx6, Prkar1a, Prnp, Psma2, Psma4, Psma6, Psmc2, Psmc6, Psmd6, Pstk, Ptma, Ptov1, Pts, Qdpr,
Rab12, Rab18, Rab24, Rab2a, Rab5a, Rab7, Rabac1, Rac1, Rack1, Rad21, Ran, Rap1gap, Rarres2, Rbbp7, Rbm3, Rbm38, Rbpms, Reep5, Rflnb, Rhob, Rnaset2a, Rnf10, Rpl13, Rpl18, Rpl21,
Rpl22l1, Rpl23a, Rpl27a-ps4, Rpl3, Rpl34, Rpl6, Rpl7, Rpl7a, Rpl8, Rplp0, Rplp1, Rps15a, Rps16-ps2, Rps2, Rps26, Rps27a, Rps3a1, Rps5, Rps6, Rps7, Rrad, Rsrp1, Rtraf, Rxrb, Ryr2,
S100a6, Sar1a, Scx, Sdha, Sdhc, Sdhd, Selenof, Selenot, Serinc3, Serping1, Sesn1, Sf3a2, Sgcg, Sh3bgr, Mup1, Slc2a4, Slc4a3, Slc8a1, Slmap, Smdt1, Smpd1, Smpdl3a, Smtn, Snapin, Snrpd2,
Snu13, Snx3, Snx6, Sox18, Sparcl1, Spop, Add1, Srsf6, Sspn, Stard7, Sucla2, Suclg1, Suclg2, Sumo3, Svil, Sypl1, Tab2, Timm13, Timm17a, Timm23, Tmco1, Tmed4, Tmem119, Tmem126a, Tmem14c,
Tmem160, Tmod3, Tmsb4x, Tomm5, Tomm7, Tpi1, Tprg1l, Tpt1, Trp53inp2, Tsc22d1, Tsc22d4, Tspo, Tuba1b, Tuba4a, Tubb3, Tubb5, Txn1, U2af1, Ubb, Ube2b, Uqcr10, Uqcr11, Vasp, Vdac2, Vdac3,
Vegfa, Vegfb, Vps29, Vti1b, Wbp1, Wfs1, Ywhag, Zfand5, Zfand6, Zfp36l1, Zmynd11

Gene set: alpha-Tocopherol 14985 mouse GSE8146 sample 3478
Study: GSE8146
